# Erlotinib_NCI-H2030

Organism: Homo sapiens
Source: Harmonizome dataset Tahoe Therapeutics Tahoe 100M Perturbation Atlas
Set type: drug perturbation
Association: gene-drug perturbation associations by differential expression of gene following drug perturbation
Measurement: gene expression by RNA-seq

Erlotinib perturbation in NCI-H2030 cell line (Tahoe Therapeutics)

Increased expression (100):
TXNRD1, AKAP12, GRAMD1B, POTEF, HSP90AB1, ROBO2, FTH1, ANKRD11, MTHFD2, APLP2, MSN, EEF2, BNIP3L, LOC102724023, MCFD2, EIF2S2, RPS2, RPS6, MYADM, CENPF, STC2, THSD4, CITED2, HNRNPDL, HDGF,
DARS1, TBC1D8, VIM, EEF1A1, PPP3CA, AXL, TPM3, MAP1B, CBX3, RPL3, IER2, EDIL3, EIF3A, ATF4, TBC1D5, TIMP1, TMBIM6, CSDE1, IL6, RACK1, MIER1, CTNNA1, ITGA6, CDC42BPA, BABAM2,
SLC7A11, RNF145, PDLIM5, SRGN, TCEA1, ANKRD12, FOXP1, YWHAG, UACA, UBXN4, NCEH1, ANP32B, DSTN, STK24, YWHAH, CDCP1, LRRFIP1, MARCHF4, ATL3, SRSF5, SUPT16H, SLK, COX16, AUP1, EEF1G,
ATP5F1A, FBXL5, PCED1B, HLA-A, BNIP3, ATRX, ATP11A, IGF2BP2, PNN, INHBA, SET, ZNF638, HDGFL3, CXCL8, SMC4, KIFC3, EPRS1, IRF2BPL, SMC1A, VMP1, EGLN1, PRKN, KTN1, RAD51B, RPS27

Decreased expression (100):
GAPDH, HSPA5, PM20D1, FTL, ERO1A, MT2A, TM4SF1, PTMA, HSP90B1, RPL23, PARD3, AHNAK, RBM39, RPL19, TMSB10, TPT1, IER3, APP, RAB1A, S100A10, RPS4Y1, ACTG1, ANXA2, FGB, COXFA4L3,
EIF3H, MKLN1, AP2B1, SAMD4A, FUS, KDM3A, DSCAM, ELL2, STAU1, CALR, HNRNPH1, BASP1, RERE, POLR2A, STAT3, CFLAR, GNAS, CRIM1, ZFAND3, KHDC4, FMNL2, NEDD4L, DENND4A, PLOD2, IGF2,
ASPH, NOP58, TFPI, TFPI2, CAVIN1, RHEB, ITGB1, USP3, YWHAE, RAD21, EIF4A2, MARCHF6, STC1, RPS24, HNRNPA2B1, TRIO, KYNU, PKM, FNDC3B, SF3B2, GNB1, UBR5, NAMPT, ARIH1, RPL35A,
PUM2, DYNC1H1, CFDP1, SPTBN1, ARL6IP1, NEGR1, HMGB1, AHR, YBX1, SIPA1L1, ANLN, CNOT1, PABPC1, RPL34, SOD2, NCOR1, RPS15, CDK12, MACF1, LANCL1, ARPC2, ABL2, VDAC1, BTBD7, MYL12B
